Organism: Homo sapiens
Source: Enrichr library Aging Perturbations from GEO
Set type: genes differentially expressed between older and younger samples
Resource: http://www.ncbi.nlm.nih.gov/geo/

Up-regulated or higher (187):
ADGRG5, RPL13A, ADRB2, HLA-DRB1, IFI44, IL18RAP, KLRD1, GZMK, HLA-DRB5, RPLP2, PARP3, HCP5, RPS14, GJB2, SYT11, SUCLG2, PYHIN1, CRYBG1, TNFSF13B, KRT73, EPSTI1, HERC5, ZSWIM5, HOXB2, IL2RB,
HNRNPLL, HNRNPA1P10, ABHD15, GOLGB1, HOPX, RPL7A, HLA-C, RPL5, EPHA1, HLA-G, PROK2, N4BP2L2, PTPRCAP, ACTA2, NAP1L3, BIN2, GNLY, TXNIP, LSM6, NAA50, SYNM, TTC38, KRT72, CD8A, GRAP2,
RPS4Y1, RPS19, RPS26P11, PRSS23, APOBEC3H, IFNG, EIF1AY, TNFRSF13C, YWHAQ, CCL5, RPS23, SEPTIN7, NFS1, CD300A, LOC285422, CX3CR1, BHLHE40, UTY, PMAIP1, EEF1G, GLIPR2, STAT4, ADI1, DDX3Y, ALOX5AP,
FGFBP2, FTO, PERP, CXCR3, ULK2, HLA-DRB3, NCF1C, LAG3, GGA2, ZKSCAN2, HLA-H, MATK, GBP1, ZFY, OSBPL7, AHSA2P, SNTA1, GZMB, PNMA8A, MDGA1, NKG7, RPL13AP3, C1orf21, RSRP1, CLEC2B,
STOM, TNFAIP3, PTMA, SOX13, DNAI2, PTPN4, GZMA, NPSR1, OR7D2, TBC1D2B, RPL23, IGFBP3, ST8SIA1, OASL, APMAP, KLHDC2, KDM5D, CD48, RPS3A, FST, ADGRG1, IL32, VAX2, SH2D2A, EAPP,
PAM, CHPT1, TGFBR3, STX8, TMEM14B, CST7, PRF1, DNAJC15, IL10RA, RPL35, GZMH, RPS26, PLAAT4, APOBEC3G, CIDEB, LOC93622, RPS27A, EOMES, SERPINB6, SLC22A5, PALD1, GYG1, RPS4Y2, ZNF683, CD99,
KLRF1, TARP, FASLG, RACK1, LOC101929625, LDHA, RHOB, RPL4, SAMD3, SETBP1, MIAT, HNRNPA1P33, RPL14, RPLP1, F2R, GBP5, CTSW, RPL7, PIK3CG, CCSER2, S1PR5, RPL13AP20, KLRG1, PEBP1, SLAMF6,
P2RY8, B2M, CIRSR, MCOLN2, USP9Y, NACA4P, TNFSF10, CD3E, TSPOAP1, SLFN11, CD52, DPYSL4

Down-regulated or lower (413):
UBXN2A, TAOK1, CXCL2, LAGE3, SSH1, FCGRT, BCLAF1, ARID4B, TRIM52, GSTM1, SYNJ2, RPL28, CEP85L, LRIG2, HBS1L, CRYZ, SPATA13, TRIM59, DIP2B, ZNF815P, PECAM1, MT1F, ARG2, LAPTM4B, AQP9,
DEFA1, HES4, FBLN5, ITGAX, TIPE1, AHCY, DDX17, TSPAN33, SH3KBP1, EDAR, NOSIP, SWAP70, HSD17B12, SLC5A3, SLC4A2, CBX5, SNORD46, RRAGD, TSPAN18, ITPRID2, FAM107B, XYLT1, TBC1D9, IKZF1, CUEDC1,
ACP5, GNL3L, CDK14, UCP2, CST3, SEPTIN6, DENND5A, ATF5, BIRC3, IRAK2, MARCKSL1, EGR2, PITPNM2, NOTCH1, FLNB, GADD45A, LMAN1, SLC25A36, ARLN, ALDH2, CXXC5, MAN1C1, KCTD12, IER3, TM6SF1,
WASHC2A, GPAT3, RYBP, FBXW7, GPR18, VPS35, DAB2, SVIL, HMOX1, TGFBR2, MAML2, UTP23, COL7A1, UFL1, ZFP14, HAVCR2, NEU4, HNRNPR, OLIG1, SLC7A11, IRAK3, ZKSCAN1, BAG3, OAF, TGFBRAP1,
MS4A6A, MAP2K4, ZBTB40, RNF144A, FOS, PHLDA1, RNF19A, LHFPL2, NXPE3, OLIG2, ANKRD36B, USP10, MIMS1, ZIK1, PID1, GTPBP8, CEP68, TRIB1, H2AC6, GPR84, CKAP4, TMEM39B, GRN, RAB32, SLC31A2,
SLC39A6, MBP, TIAM1, BMP2K, RAB33A, ATP5MK, PGM2L1, AKAP9, RBAK, GOLGA8A, ENG, TGFBI, ZRANB1, TYW3, ZNF669, GVINP1, SCARNA9, SPI1, INO80D, HSPA1A, BAGE3, MSL3, ZNF641, PTAFR, CRIP2,
GAPT, CCR4, SELPLG, SLC16A3, SLC11A1, SEMA4A, MCEMP1, FSCN1, SPTBN1, KYNU, SPIN1, BAGE2, LGALS2, CTNNA1, USP36, LILRA2, TSPAN5, C17orf75, AXIN2, PLXDC2, GSK3B, TNFRSF4, TMEM51, GTF2IP1, PHACTR2,
PASK, SATB1, CTSZ, CSGALNACT2, FN3KRP, AFG2B, TBC1D23, SCAMP2, MPP7, SFMBT2, TPST1, CCR1, ANKRD55, DUSP3, TMOD3, IFNGR2, MEF2A, HOOK1, NFKBIE, CPEB4, BAGE5, PLAUR, IL1RN, MFGE8, XIST,
AGMAT, RSAD2, YBX3, FGL2, SF3B1, E2F2, PLEKHB2, CERS6, OLR1, KMT2C, IL13RA1, PACS1, PLEKHA1, SETD9, AGFG1, TYROBP, IL10RB, SLC16A10, EGR1, HSPB1, CA2, CCNYL1, ARAP3, CD300C, ZC2HC1A,
CCDC106, UGGT1, CERT1, UHMK1, GPA33, DEFA3, RHOQ, SHTN1, MFHAS1, UBE2H, NAPSB, MTPAP, PRAG1, HK3, M6PR, TBXAS1, AMD1, SIRAL2, CWC25, LYL1, DAGLB, SLX4IP, HLA-A, IFNAR2, CD93,
NR2C2, HERC1, SLC43A2, TACSTD2, DENND2D, TNFRSF10A, TNIK, TSLIG2, EMP1, SP100, TYMS, AAK1, RPAP2, POM121, PLLP, IKZF3, ST6GALNAC1, ID3, ANXA5, GPR160, RBM12B, KDM6A, PTPRC, SPAG9, CDR2,
BCOR, NRIP3, ZMYM5, NMB, OSBPL8, CCL22, SNRPD3, TMEM204, MTMR11, PIAS4, DDX6, CDK5R1, CMTM8, SGK3, VPS37C, SCAF4, GRB2, CPVL, SPINK1, SESTD1, UGCG, DEFA1B, ZFP91, ZFHX3, HSPA6,
RNF125, CHURC1, PCSK5, RN7SK, EMILIN2, WHAMM, CHST7, ZFX, ABCA1, GLIPR1, CLEC4A, FOLR3, IL6ST, FPR3, ALKBH8, BOD1L1, LIAT1, TOP3A, GPHRB, PRKCE, ARID4A, TAF4, TIMP2, RNF144B, IL6R,
ST3GAL6, ITGAV, GMCL1, SLC35E3, ITPRIPL2, SNORD13, SPTY2D1, MGST2, SLC7A6OS, ZBTB10, SLC2A6, TNFRSF18, AIRIM, ERGIC2, TNS3, GK, GCC2, CXorf38, HSPA1B, PLSCR1, HLX, VPS13C, KLHL6, UBFD1, TUT7,
ARAP2, DNAJB14, CALM3, SERTAD1, ZMIZ1, PHC3, GPRIN3, GNG8, BASP1, NRROS, NFAT5, HTRA1, IL17RA, NOG, CDK11A, ELF2, CREBBP, DCUN1D1, SERPINE2, NBPF9, PLAG1, USP33, IRF2BPL, LOC389834, C3AR1,
CCDC137, SIGLEC10, LEF1, CSF1R, ANPEP, ACTN1, CXCL8, BEX3, SRFBP1, BAG4, CD3G, UBN2, IGSF6, LEPROT, ARL17A, SOD2, RNU11, POLR2J, RAB31, ZNF285, CD83, HELZ2, SIRPA, RORA, CRISPLD2,
LMO4, SLFN5, LRRN3, KAT6B, SETX, FBXO46, CYSLTR1, EEF1A2, SYK, HPSE, NDUFA3, CCZ1B, ZSCAN18

Set: Human CD4+lyphocytes 29 years vs 72 years GSE62373 aging:155
Study: GSE62373
